Organism: Homo sapiens
Source: Enrichr library Proteomics Drug Atlas 2023
Set type: proteins whose abundance changes after treatment with a compound
Resource: https://www.nature.com/articles/s41587-022-01539-0

Up-regulated or higher (144):
CXXC5, MADD, ITFG2, ALMS1, KMT2B, ARSD, PDE9A, CBY1, RARA, PFDN1, TMEM129, TOR1AIP2, PSEN2, METTL4, PLEKHJ1, RABEP2, RPE, GPRC5B, CR2, RNF181, RBMS1, PLAAT3, PAQR7, FASTK, SNX19,
TOMM40L, MYCBP, SMIM26, FDXACB1, PLEKHN1, MYBL1, UPRT, CFAP410, NECAB3, AZIN1, ZGRF1, SPATA2L, BBS4, ZBED1, SP100, RWDD2B, ZBTB39, NFU1, BCL9, EIF4EBP1, RNF34, ASB8, CENPN, PCLO, ZNF888,
NDUFB8, SLC2A3, HIPK1, KCTD14, DNAJB5, DIABLO, SUCO, NFKBIL1, PPP1R2B, MAP1A, MAP3K5, SIAH1, CGRRF1, ENDOV, HES1, LYSMD3, PPP1R15B, N4BP3, KIFC3, PUM2, RBX1, SSNA1, USP19, KLF4, AMPD1,
PJA1, SPTBN5, TGFB1, DEPDC1, BCDIN3D, USP43, POLR2I, BORA, NCOR1, SHC4, ENO1, DOHH, SORBS1, NFYB, DUSP22, UHMK1, PDCD2L, ZNF2, DDX3Y, HS6ST1, CCDC77, PPFIA3, COA4, CPAP, DCAF5,
DERPC, GINS2, RPP25, ZNF205, MDM4, TANC2, ZNF267, CC2D2A, OLFM2, FMNL1, SGSM3, CYTH3, VWA1, TET2, ZNF511, PLEKHA7, KALRN, CKS2, BTG3, PGBD2, TIMM17B, MGA, MFHAS1, CRYBG2, CDC25A,
ZNF397, BAHCC1, TESC, PEX19, LOC400499, GAS2L3, ZNF431, NEBL, HINT1, LMO4, ASTE1, SIKE1, KSR1, SCRN3, ATF6B, OAF, CECR2, DKK1, PLCB4

Down-regulated or lower (144):
- MICB (MHC class I polypeptide-related sequence B)
- ARHGEF10L (Rho guanine nucleotide exchange factor 10 like)
- TRIM2 (tripartite motif containing 2)
- ATP9A (ATPase phospholipid transporting 9A)
- ACTBL2 (actin beta like 2)
- MSMO1 (methylsterol monooxygenase 1)
- SLC9A7 (solute carrier family 9 member A7)
- GPR179 (G protein-coupled receptor 179)
- VWA3B (von Willebrand factor A domain containing 3B)
- PLEKHH2 (pleckstrin homology, MyTH4 and FERM domain containing H2)
- CDC42EP3 (CDC42 effector protein 3)
- CCDC34 (coiled-coil domain containing 34)
- SGSH (N-sulfoglucosamine sulfohydrolase)
- NUDT18 (nudix hydrolase 18)
- ZNF264 (zinc finger protein 264)
- APOBEC3G (apolipoprotein B mRNA editing enzyme catalytic subunit 3G)
- CDKN1B (cyclin dependent kinase inhibitor 1B)
- PRR36 (proline rich 36)
- GDF15 (growth differentiation factor 15)
- COL13A1 (collagen type XIII alpha 1 chain)
- ZNF524 (zinc finger protein 524)
- FAM135B (family with sequence similarity 135 member B)
- KLK6 (kallikrein related peptidase 6)
- TMEM186 (transmembrane protein 186)
- RFX7 (regulatory factor X7)
- CCDC102A (coiled-coil domain containing 102A)
- CD99 (CD99 molecule (Xg blood group))
- ALDOA (aldolase, fructose-bisphosphate A)
- AP1S2 (adaptor related protein complex 1 subunit sigma 2)
- TSPAN33 (tetraspanin 33)
- ZNF428 (zinc finger protein 428)
- GATD1 (glutamine amidotransferase class 1 domain containing 1)
- NR4A2 (nuclear receptor subfamily 4 group A member 2)
- SCNN1A (sodium channel epithelial 1 subunit alpha)
- SON (SON DNA and RNA binding protein)
- ARHGAP31 (Rho GTPase activating protein 31)
- GALT (galactose-1-phosphate uridylyltransferase)
- MYL9 (myosin light chain 9)
- LMOD1 (leiomodin 1)
- ELF3 (E74 like ETS transcription factor 3)
- MAN2C1 (mannosidase alpha class 2C member 1)
- ABHD18 (abhydrolase domain containing 18)
- DEDD (death effector domain containing)
- IFIT3 (interferon induced protein with tetratricopeptide repeats 3)
- ALDH1A2 (aldehyde dehydrogenase 1 family member A2)
- DHRS3 (dehydrogenase/reductase 3)
- TMEM179B (transmembrane protein 179B)
- ZNF236 (zinc finger protein 236)
- PCBD2 (pterin-4 alpha-carbinolamine dehydratase 2)
- EVA1C (eva-1 homolog C)
- DMD (dystrophin)
- SLC23A2 (solute carrier family 23 member 2)
- OTC (ornithine transcarbamylase)
- DNAJC6 (DnaJ heat shock protein family (Hsp40) member C6)
- HGFAC (HGF activator)
- GNAZ (G protein subunit alpha z)
- CLASP1 (cytoplasmic linker associated protein 1)
- ITGB8 (integrin subunit beta 8)
- FKBPL (FKBP prolyl isomerase like)
- ALDH1A3 (aldehyde dehydrogenase 1 family member A3)
- ADIRF (adipogenesis regulatory factor)
- REV3L (REV3 like, DNA directed polymerase zeta catalytic subunit)
- MCTP2 (multiple C2 and transmembrane domain containing 2)
- TSLIG1 (tRNA splicing ligase complex subunit 1)
- CKM (creatine kinase, M-type)
- ZNF304 (zinc finger protein 304)
- CHKB (choline kinase beta)
- WDR53 (WD repeat domain 53)
- KIAA0513 (KIAA0513)
- IL6ST (interleukin 6 cytokine family signal transducer)
- ATXN3 (ataxin 3)
- RNF145 (ring finger protein 145)
- NEIL1 (nei like DNA glycosylase 1)
- WDR90 (WD repeat domain 90)
- ARHGEF28 (Rho guanine nucleotide exchange factor 28)
- PACS2 (phosphofurin acidic cluster sorting protein 2)
- ICAM5 (intercellular adhesion molecule 5)
- PGPEP1 (pyroglutamyl-peptidase I)
- ZNF654 (zinc finger protein 654)
- DPY30 (dpy-30 histone methyltransferase complex regulatory subunit)
- ZNF174 (zinc finger protein 174)
- LTBP3 (latent transforming growth factor beta binding protein 3)
- DNAH8 (dynein axonemal heavy chain 8)
- RFX3 (regulatory factor X3)
- HK3 (hexokinase 3)
- KIF26A (kinesin family member 26A)
- RGPD8 (RANBP2 like and GRIP domain containing 8)
- NAP1L1 (nucleosome assembly protein 1 like 1)
- RBKS (ribokinase)
- ANO8 (anoctamin 8)
- CDKN1A (cyclin dependent kinase inhibitor 1A)
- SETD5 (SET domain containing 5)
- CYP24A1 (cytochrome P450 family 24 subfamily A member 1)
- KLHL23 (kelch like family member 23)
- ZNF557 (zinc finger protein 557)
- ABCB1 (ATP binding cassette subfamily B member 1)
- C1QTNF3 (C1q and TNF related 3)
- SNTA1 (syntrophin alpha 1)
- AGPAT4 (1-acylglycerol-3-phosphate O-acyltransferase 4)
- DIPK1B (divergent protein kinase domain 1B)
- SNTB1 (syntrophin beta 1)
- PCMTD2 (protein-L-isoaspartate (D-aspartate) O-methyltransferase domain containing 2)
- KLHL36 (kelch like family member 36)
- MITD1 (microtubule interacting and trafficking domain containing 1)
- SLC35C1 (solute carrier family 35 member C1)
- PRKX (protein kinase cAMP-dependent X-linked catalytic subunit)
- SAXO6 (stabilizer of axonemal microtubules 6)
- MCOLN1 (mucolipin TRP cation channel 1)
- SC5D (sterol-C5-desaturase)
- FYRD1 (FYRN and FYRC domains INO80 complex interactor 1)
- LYST (lysosomal trafficking regulator)
- ABTB2 (ankyrin repeat and BTB domain containing 2)
- FAM76B (family with sequence similarity 76 member B)
- AKR1C3 (aldo-keto reductase family 1 member C3)
- KDF1 (keratinocyte differentiation factor 1)
- EIF3C (eukaryotic translation initiation factor 3 subunit C)
- PXMP4 (peroxisomal membrane protein 4)
- NRM (nurim)
- TATDN2 (TatD DNase domain containing 2)
- LOXL2 (lysyl oxidase like 2)
- VPS54 (VPS54 subunit of GARP complex)
- TFPT (TCF3 fusion partner)
- SYNE1 (spectrin repeat containing nuclear envelope protein 1)
- STYK1 (STY kinase 1)
- ICAM1 (intercellular adhesion molecule 1)
- ATL1 (atlastin GTPase 1)
- TP53 (tumor protein p53)
- B3GNT3 (UDP-GlcNAc:betaGal beta-1,3-N-acetylglucosaminyltransferase 3)
- SPATA2 (spermatogenesis associated 2)
- YDJC (YdjC chitooligosaccharide deacetylase homolog)
- GPATCH3 (G-patch domain containing 3)
- TBC1D31 (TBC1 domain family member 31)
- GRAMD4 (GRAM domain containing 4)
- TFPI (tissue factor pathway inhibitor)
- TMCO4 (transmembrane and coiled-coil domains 4)
- TDG (thymine DNA glycosylase)
- RTN4R (reticulon 4 receptor)
- ZNF580 (zinc finger protein 580)
- CCDC158 (coiled-coil domain containing 158)
- FADS1 (fatty acid desaturase 1)
- TINAGL1 (tubulointerstitial nephritis antigen like 1)
- ZC3H12C (zinc finger CCCH-type containing 12C)
- PSIP1 (PC4 and SRSF1 interacting protein 1)
- FUT1 (fucosyltransferase 1 (H blood group))

Set: Sildenafil
